BCAT1
Homo sapiens, Harmonizome dataset LINCS L1000 CMAP CRISPR Knockout Consensus Signatures

branched chain amino-acid transaminase 1, cytosolic. This gene encodes the cytosolic form of the enzyme branched-chain amino acid transaminase. This enzyme catalyzes the reversible transamination of branched-chain alpha-keto acids to branched-chain L-amino acids essential for cell growth. Two different clinical disorders have been attributed to a defect of branched-chain amino acid transamination: hypervalinemia and hyperleucine-isoleucinemia. As there is also a gene encoding a mitochondrial form of this enzyme, mutations in either gene may contribute to these disorders. Alternatively spliced transcript variants have been described. [provided by RefSeq, May 2010] (NCBI Entrez Gene Database, 586)

Link: https://ncbi.nlm.nih.gov/gene/586
Set type: gene perturbation
Association: gene-gene associations by differential expression of gene A following perturbation of gene B
Measurement: gene expression by L1000 assay

Increased expression (250):
RPS4Y1 CSTA DEFB1 S100A9 PCNA RARRES1 KCTD12 EMX2 ZNF185 NVL EHF CETN2 LTF S100A7 WFDC2 ALOX5AP KRT13 S100A8 NSDHL IVNS1ABP IL1RN TNFSF10 EIF1AY S100A12 EYA2
PODXL CD9 CD14 MAFB PAK1 BBOX1 COG7 SERPINB3 FXYD3 BLTP2 PLBD1 RHCG SCGB2A1 KRT5 MNDA CD59 PSAP TARBP1 IGLL1 KDM5D RAB11FIP1 MUC16 BIK BAMBI TACSTD2
LCN2 RNH1 SLC15A2 S100A14 AK4 CLNS1A KLK11 MEIS1 BPHL LY6D CLDN8 RSL1D1 AQP9 TLR4 ALDH3B1 DDX11 TPM4 HOXB2 MPO NCF2 KRT6A POLR2F FCN1 GABRP CLDN10
SERPINB4 PALMD HSPB1 S100A2 FOXC1 MME RIPK4 KLK7 RNASE2 KRT15 ELANE STEAP1 ENO2 MPHOSPH8 NXT1 CCNB1IP1 GPX1 AZU1 MSLN TMC5 NME4 ANXA2P2 CIAO3 GRB7 RGCC
BCL2A1 TOX3 SLC6A14 PRRG4 TNFAIP3 PRTN3 ZKSCAN1 CNIH3 CLCA4 SLC4A1 TMEM230 THBS1 KLK10 CSTB DDX3Y ATP6V0E2 FOSL2 MAL HCK HSP90B2P RGS10 VAMP5 BCAS3 NIP7 SPRR3
AQP3 TNFRSF21 CYB5A MXI1 RCBTB2 PPP1R15A HOXB7 CST6 TUBA4B MVP GALNT14 BIRC3 AHCY HSD11B2 VANGL1 CST7 IL1R2 PPID EFNA1 SRGN RB1 AKAP9 CAST KIF2C GPI
SHROOM2 MMP10 SLC44A4 YBX3 NPR1 CYP27B1 GRWD1 TLK2 MPZL2 PI3 FRMD4B GDI2 LZTS3 CDH3 MSMB IDS ELF5 NSFL1C MKKS KLK6 REPIN1 CALML5 MED6 PRSS21 ELF3
LST1 PLEKHS1 ATP1A1 SNHG32 DHRS3 TICAM1 PARD3 DRC9 ABCF2 ATP6V1B1 RGS4 TYR TMOD3 DDIT4 UFC1 GIMAP4 SH3YL1 KRT6B CYBB LPAR6 IRF6 ZYX ODAM DSTN ARPC1A
MUC4 SLC22A4 AHNAK2 NELL1 IL15RA CCDC85B SCGB1A1 ZNF133 CYP1A1 LAPTM5 C14orf132 ARL6IP5 THAP11 SLC12A1 RPS9 ITGB2 MREG KLHL27 PLIN3 MSMO1 TMPRSS4 KCNQ1 SPATS2 CDS1 PUF60
PHKB NOP56 HAUS4 TNFRSF11A BID NME1 APEX1 RMND1 TRIM29 STEAP1B CD58 TRIP6 SAMM50 PITX1 FGGY PRMT1 TLR5 FKBP1A AKR1A1 TAGLN2 RAPGEFL1 CYP4B1 YIPF5 AMDHD2 POLR3D

Decreased expression (249):
CXCL14, DLK1, XIC, XYLT1, IKZF1, CADM1, THBS4, ELN, FRZB, TSPAN7, FHL1, IGFBP5, HEPH, PLA2G2A, TENT5A, DHRS2, PCP4, RHOBTB3, ABAT, GNG11, GOLGA8A, HMGCS2, PLIN2, RTN2, NID2,
NTRK2, FST, ADCY9, TMSB15A, SCG5, SIRT3, TPBG, AGT, COL6A2, APOD, LMO3, MYBPC1, TGFBI, MAP7, PCDH17, TMT1A, CTSZ, AMIGO2, ATP8A1, ASS1, MFAP4, TFF3, CTSK, COL11A1, KCNJ16,
COL14A1, COMP, TFPI2, PDGFD, TIMP3, PDLIM3, APLNR, GOLGA8H, CCNA2, SLC38A1, PCSK1, SPINK1, FBN2, IL13RA2, ABHD3, FXYD5, MYBL1, HMGN3, STK10, TAGLN, CLEC3B, TTN, SPINK4, SAMD4A, ISG15,
SERPINE2, CPE, MAGEA3, ZNF589, ACTC1, PTP4A2, ID1, SCRG1, NDNF, ACTA1, DCHS1, GAL, MT1M, VCL, ZBTB20, NNMT, TSPYL5, HHEX, MGP, MGLL, TSPAN13, FEZ1, NLRP2, TNS3, PBX1,
MAN2A1, FSTL1, ISLR, GLS, DEFA5, DYNLL1, KLHL41, MTF2, SCD, SLCO4A1, LOXL2, SLN, PRKACB, DPYSL3, TOX, MMP2, DIPK1A, KCNE4, CLCA1, SYNM, CASP10, CTNNAL1, RNF128, HS2ST1, TGFBR3,
PDGFC, PSD3, GSTM3, CBS, QPRT, MEF2C, NKX2-1, TLCD3A, PTCH1, PRKD3, AQP1, CACNA2D2, CRISPLD2, MYH11, TPSAB1, CKM, LOC283683, PTGIS, RBM26, SDC2, FBLN1, PXDN, ASPN, CPS1, MT1F,
TFF1, MYL2, TXNDC9, AKR1C3, PLS3, RGS5, PYGM, C1R, HMBOX1, APOLD1, MYOT, TLE4, CA3, DEPTOR, KCNMB4, PCOLCE, CHRDL1, ZMIZ1, ZSCAN18, SCUBE2, CSGALNACT1, COL6A1, TMED5, ACADVL, HSPB8,
HYOU1, HOPX, TCF4, NAA40, NOTCH2NLA, OLFML2B, NOVA1, PPM1B, ENPP1, PSMD2, MATN2, CHD7, NMNAT2, BGN, DDAH1, PTGS2, TNNT1, VCAM1, TNNI2, ANK2, CD320, ABCC3, MFAP5, DUSP6, IL11RA,
SYNC, ZNF532, PNISR, C2CD5, PPARG, JAM3, TIMP1, COL16A1, F13A1, SCN3A, STK26, PHACTR2, LEF1, CDH17, MYL1, ADGRG2, GSPT2, KRT20, GUSB, GRP, MN1, DDR2, SEC62, MYLK, ANGPTL2,
RGS16, OGT, EGR2, SYNE1, SOD3, CFD, SFRP1, VAMP1, RUFY3, SGCG, DDX21, SERPINA1, SLC75A1, MAGEA12, TG, SUB1, ZNF721, SRPX, CPA3, ZNF160, TGOLN2, PDGFRL, NCOA2, TNNC2
